Set: CPC006 HA1E 6H-compound 58-88.8
Species: Homo sapiens
Database: Enrichr library LINCS L1000 Chem Pert
Set type: genes differentially expressed after treatment with a drug or compound
Resource: https://clue.io/

Up-regulated or higher (23):
FSD1, NAXD, PAX4, CHRDL1, CEP76, ITGA7, ALG8, CA4, DTNA, GNB5, FAM234B, INF2, MTCL1, ASRGL1, CDH3, CPD, NQO2, PTK2B, CCDC15, ARID4B, NOTCH1, HAVCR1, AAGAB

Down-regulated or lower (15):
GM2A, H3C11, ADAMTS2, CD8B, HLF, GP9, CYFIP2, B3GALT2, PAPPA2, ECD, DHRS2, COQ8A, CD86, CNPPD1, HLTF
